BRD-K64890080_BI-2536_HS578T_3_h_3.33_um
Homo sapiens, Harmonizome dataset LINCS L1000 CMAP Signatures of Differentially Expressed Genes for Small Molecules

Set type: small molecule perturbation
Association: gene-small molecule associations by differential expression of gene following small molecule perturbation
Measurement: gene expression by L1000 assay

Increased expression (73):
- 1060P11.3
- ABCA8 (ATP binding cassette subfamily A member 8)
- ACAA1 (acetyl-CoA acyltransferase 1)
- ACLY (ATP citrate lyase)
- ADM (adrenomedullin)
- AKR1B10 (aldo-keto reductase family 1 member B10)
- AQP1 (aquaporin 1 (Colton blood group))
- ATP2A3 (ATPase sarcoplasmic/endoplasmic reticulum Ca2+ transporting 3)
- CASP3 (caspase 3)
- CCNG1 (cyclin G1)
- CD24 (CD24 molecule)
- CDKN1A (cyclin dependent kinase inhibitor 1A)
- CLDN10 (claudin 10)
- CLU (clusterin)
- CRIP1 (cysteine rich protein 1)
- CYBA (cytochrome b-245 alpha chain)
- DCN (decorin)
- DLK1 (delta like non-canonical Notch ligand 1)
- DMBT1 (deleted in malignant brain tumors 1)
- DNAJB1 (DnaJ heat shock protein family (Hsp40) member B1)
- DUSP5 (dual specificity phosphatase 5)
- DYRK3 (dual specificity tyrosine phosphorylation regulated kinase 3)
- EDN3 (endothelin 3)
- FOSB (FosB proto-oncogene, AP-1 transcription factor subunit)
- GADD45B (growth arrest and DNA damage inducible beta)
- GATM (glycine amidinotransferase)
- GPM6B (glycoprotein M6B)
- GPX3 (glutathione peroxidase 3)
- H1-2 (H1.2 linker histone, cluster member)
- H2AC6 (H2A clustered histone 6)
- H2BC5 (H2B clustered histone 5)
- HSPA1A (heat shock protein family A (Hsp70) member 1A)
- HSPA2 (heat shock protein family A (Hsp70) member 2)
- HSPB8 (heat shock protein family B (small) member 8)
- ID2 (inhibitor of DNA binding 2)
- IDO1 (indoleamine 2,3-dioxygenase 1)
- IER5 (immediate early response 5)
- INSIG1 (insulin induced gene 1)
- ITM2C (integral membrane protein 2C)
- JUNB (JunB proto-oncogene, AP-1 transcription factor subunit)
- KDM3A (lysine demethylase 3A)
- KDM4B (lysine demethylase 4B)
- KIF2C (kinesin family member 2C)
- LTF (lactotransferrin)
- MAN1A1 (mannosidase alpha class 1A member 1)
- MAN2A1 (mannosidase alpha class 2A member 1)
- PAPSS2 (3'-phosphoadenosine 5'-phosphosulfate synthase 2)
- PEG10 (paternally expressed 10)
- PIP5K1B (phosphatidylinositol-4-phosphate 5-kinase type 1 beta)
- PMAIP1 (phorbol-12-myristate-13-acetate-induced protein 1)
- PNP (purine nucleoside phosphorylase)
- PON3 (paraoxonase 3)
- PROM1 (prominin 1)
- RGS2 (regulator of G protein signaling 2)
- RHOB (ras homolog family member B)
- RRAD (RRAD, Ras related glycolysis inhibitor and calcium channel regulator)
- RSRP1 (arginine and serine rich protein 1)
- RUNX3 (RUNX family transcription factor 3)
- SCGB2A1 (secretoglobin family 2A member 1)
- SERPINA3 (serpin family A member 3)
- SERPINE2 (serpin family E member 2)
- SLC26A2 (solute carrier family 26 member 2)
- SLC30A1 (solute carrier family 30 member 1)
- SPP1 (secreted phosphoprotein 1)
- STK10 (serine/threonine kinase 10)
- TGM2 (transglutaminase 2)
- THAP11 (THAP domain containing 11)
- TRH (thyrotropin releasing hormone)
- TSPAN12 (tetraspanin 12)
- TSPAN13 (tetraspanin 13)
- TXNIP (thioredoxin interacting protein)
- WFDC1 (WAP four-disulfide core domain 1)
- ZFP36 (ZFP36 zinc finger CCCH-type)

Decreased expression (51):
- AREG (amphiregulin)
- ALDH1A3 (aldehyde dehydrogenase 1 family member A3)
- SNCA (synuclein alpha)
- S100A8 (S100 calcium binding protein A8)
- ANXA3 (annexin A3)
- ALCAM (activated leukocyte cell adhesion molecule)
- LAMB3 (laminin subunit beta 3)
- EDN1 (endothelin 1)
- C2CD5 (C2 calcium dependent domain containing 5)
- CEACAM6 (CEA cell adhesion molecule 6)
- APOD (apolipoprotein D)
- IGFBP2 (insulin like growth factor binding protein 2)
- GBP1 (guanylate binding protein 1)
- NGRN (neugrin, neurite outgrowth associated)
- CYP1B1 (cytochrome P450 family 1 subfamily B member 1)
- IFRD2 (interferon related developmental regulator 2)
- GAS1 (growth arrest specific 1)
- ARHGEF2 (Rho/Rac guanine nucleotide exchange factor 2)
- CDH3 (cadherin 3)
- TLR4 (toll like receptor 4)
- HOXA10 (homeobox A10)
- ARL4C (ARF like GTPase 4C)
- HLA-DRA (major histocompatibility complex, class II, DR alpha)
- EFEMP1 (EGF-like fibulin extracellular matrix protein 1)
- PLCB1 (phospholipase C beta 1)
- RAD23B (RAD23 nucleotide excision repair protein B)
- NUP62 (nucleoporin 62)
- AUTS2 (activator of transcription and developmental regulator AUTS2)
- EREG (epiregulin)
- S100A9 (S100 calcium binding protein A9)
- DACH1 (dachshund family transcription factor 1)
- IRS2 (insulin receptor substrate 2)
- CHI3L1 (chitinase 3 like 1)
- CCL2 (C-C motif chemokine ligand 2)
- WT1 (WT1 transcription factor)
- PARP2 (poly(ADP-ribose) polymerase 2)
- RFC4 (replication factor C subunit 4)
- GATA3 (GATA binding protein 3)
- MARCKS (myristoylated alanine rich protein kinase C substrate)
- ADRB2 (adrenoceptor beta 2)
- PEX11A (peroxisomal biogenesis factor 11 alpha)
- DST (dystonin)
- POSTN (periostin)
- ALDH7A1 (aldehyde dehydrogenase 7 family member A1)
- SYBU (syntabulin)
- SPRR1A (small proline rich protein 1A)
- SIRT3 (sirtuin 3)
- C2CD2 (C2 calcium dependent domain containing 2)
- GBP2 (guanylate binding protein 2)
- LAMA3 (laminin subunit alpha 3)
- SLC25A14 (solute carrier family 25 member 14)
